Organism: Mus musculus
Source: Enrichr library Disease Perturbations from GEO
Set type: genes differentially expressed in disease samples or models against controls
Resource: http://www.ncbi.nlm.nih.gov/geo/

Up-regulated or higher (368):
A2m, Aatk, Ache, Acsbg1, Acsl6, Actr3b, Adam23, Adcy2, Adcy8, Adcyap1r1, Adgrb1, Adgrb2, Adgrb3, Ahi1, Akap6, Aldoc, Amph, Ap3b2, Apba1, Apba2, Hap1, Aplp1, Apod, Arhgap20, Astn1,
Atcay, Atp1a2, Atp1a3, Atp1b2, Atp2b2, Atp2b3, Atp6v1g2, Atp8a2, B3gat1, Baalc, Bbox1, Bcan, Bcas1, Bend6, Bex1, Brsk2, C11ORF87, C16ORF45, C8ORF46, C9ORF172, Ca10, Cacna1b, Cacna1e, Cacna2d3, Cacnb4,
Cacng2, Cadm2, Cadm3, Cadps, Caln1, Caly, Camk2b, Camk4, Camkv, Caskin1, Cbln2, Cdh10, Cdh13, Cdh8, Cend1, Chga, Chgb, Chl1, Chrm2, Chst10, Cldn11, Clgn, Clstn3, Cntn1, Cntn4,
Cntn6, Cntnap1, Cntnap2, Cpe, Cplx1, Cpne6, Crabp1, Crmp1, Ctnna2, Ctnnd2, Dclk1, Dcx, Dgkk, Diras1, Disp2, Dlg2, Dlg4, Dlgap1, Dner, Dnm1, Dock3, Dpp10, Dpp6, Drp2, Dscam,
Dync1i1, Edil3, Eef1a2, Elavl2, Elavl3, Elavl4, Elfn2, Elmod1, Elovl4, Eno2, Epha5, Ermn, Fa2h, Faim2, Fam131b, Fam171b, Fgf12, Fgf13, Fstl5, Fxyd7, Gabbr1, Gabra1, Gabra3, Gabra5, Gabrb1,
Gabrg1, Gabrg2, Gabrg3, Gad1, Gad2, Galnt13, Gap43, Garnl3, Gdap1, Gdap1l1, Gfap, Gja1, Gjb6, Glra1, Glra2, Glrb, Gnao1, Gng3, Gng4, Gpm6b, Gpr158, Gpr17, Gpr37, Gpr37l1, Gria1,
Gria2, Grid2, Grik2, Grin1, Grin2a, Grin2b, Grm3, Hapln4, Hcn1, Hecw1, Hepacam, HMP19, Htr2c, Ina, Jph3, Kcna2, Kcnab2, Kcnc1, Kcnc4, Kcnip1, Kcnip4, Kcnj3, KIAA1024L, KIAA1324L, Kif1a,
Kif5a, Kif5c, Lgi1, Lgi3, LOC728392, Lrp1b, Lrrc4c, Lrrn1, Lrrtm2, Lrrtm3, Lsamp, Luzp2, Lynx1, Fez1, Mab21l2, Mapk10, Mapk8ip2, Ebf3, Mast1, Mdga2, Minar1, Mlc1, Mmd2, Mobp, Mog,
Mpz, Mag, Myt1l, Nalcn, Nap1l2, Nap1l3, Nap1l5, Napb, Nat8l, Ncam2, Ncan, Ndn, Ndrg4, Necab1, Nefh, Nefl, Nell2, Neto1, Nfasc, Nkain2, Nlgn3, Nmnat2, Cnp, Nptx1, Nrcam,
Nrn1, Nrsn1, Nrsn2, Nrxn1, Nsg1, Ntm, Ntrk2, Ntsr2, Nxph4, Olig1, Omg, Opalin, Opcml, Pacsin1, Pak3, Paqr8, Pcdh10, Pcsk1n, Pcsk2, Plekhb1, Plp1, Pnck, Ppfia2, Ppp2r2b, Ppp2r2c,
Mbp, Prkar1b, Prkcb, Prmt8, Psd2, Ptprn, Ptprn2, Ptprt, Rab33a, Rab3a, Rab3c, Rab6b, Rab9b, Ralyl, Rasgrf1, Rasgrf2, Reep1, Reep2, Rell2, Reln, Resp18, Rgs17, Rgs7, Rimklb, Rims1,
Rims2, Rit2, Rnd2, Rph3a, Rtn1, Rundc3a, S100b, Scg2, Scg3, Scn1a, Scn2b, Scn3a, Scn3b, Scn8a, Scrn1, Septin3, Sez6l, Sez6l2, Sgip1, Sh3gl3, Slc12a5, Slc17a6, Slc18a3, Slc1a2, Slc24a2,
Slc24a3, Slc2a3, Slc32a1, Slc39a12, Slc45a1, Slc4a10, Slc6a1, Slc6a11, Slc6a5, Slc6a9, Slc7a10, Slc7a14, Slco1c1, Slitrk1, Slitrk3, Snap25, Sncb, Sox10, Sox2, Sparcl1, Sphkap, Spock1, Spock2, Sst, St8sia3,
Stmn2, Stmn3, Stx1b, Stxbp1, Sult4a1, Sv2b, Svop, Syn1, Syn2, Syngr3, Syp, Syt1, Syt2, Syt4, Tac1, Tagln3, Thy1, Timp4, Tmeff2, Tmem130, Tmem145, Tmem179, Tmem59l, Tmem91, Tmod2,
Tnr, Tppp, Tppp3, Tram1l1, Trim9, Trpc5, Tspan2, Tspyl4, Ttyh1, Tubb3, Uchl1, Ugt8a, Usp29, Vat1l, Vsnl1, Zcchc12, Zcchc18, Zfp365

Down-regulated or lower (232):
A1cf, Aadac, Aadat, Aass, Abcc2, Acaa2, Ace2, Acot1, Acot4, Acsm1, ACSM2A, Acta2, ADH1C, Afm, Agtr1a, AIM1, Alb, Aldob, Alpl, Alx1, Angptl2, Anpep, Aoah, Dao, Aqp1,
Aqp2, Aqp3, Atp6v0a4, Atp6v0d2, Atp6v1b1, Bdh2, Bhmt2, Bsnd, C14ORF105, C1ORF210, Ca12, Calml4, Cdh1, Cdh16, Cfb, Chdh, Cideb, Clcnka, Clcnkb, Cldn16, Cldn2, Cldn4, Cldn8, Clrn3, Cltrn,
Cnn2, Col14a1, Col4a3, Col4a4, Cryl1, Cryz, Cth, Cyp24a1, CYP4A11, Dab2, Dio1, Dpep1, Dpp4, Egf, Ehhadh, Emcn, Emp1, Enpep, Epcam, F13b, Fabp4, Fbln5, Fbp1, Fbp2, Fmo1,
Fmo2, Folr1, Frem1, Frrs1, G6pc1, Galm, Galnt3, Gc, Gcnt1, Gimap4, Gipc2, Glb1l2, Glyat, Gpc4, Gpx3, Gpx6, Haao, Habp2, Hgd, Hnf1b, Hnf4a, Hpn, Hsd11b2, Igfbp4, Itga8,
Itgb6, Kcnj1, Kcnj15, Kcnk5, Khk, Kif12, Kl, Kmo, Lactb2, Lrrc19, Mep1a, Mep1b, Met, Mia2, Miox, Mki67, Mogat2, Mpzl2, Mylk, Napsa, Nat8b-ps, Nox4, Nphs2, Npnt, Oxgr1,
P3h2, Pah, Paqr5, Pcbd1, Pck1, Pdzk1, Pdzk1ip1, Pecr, Ggt1, Phldb2, Pipox, Pkhd1, Plau, Prodh2, Prss8, Pter, Pth1r, Rab25, Rbm47, REN, Renbp, Rhbg, Rhcg, Rida, Rnf186,
Rsad2, Scin, Scnn1b, Scnn1g, Serpina6, Spp1, Sigirr, Slc10a1, Slc12a1, Slc12a3, Slc13a1, Slc13a2, Slc16a10, Slc16a12, Slc16a4, Slc17a1, Slc17a3, Slc18a1, Slc22a1, Slc22a12, Slc22a13, Slc22a2, Slc22a6, Slc23a1, Slc25a13,
Slc26a1, Slc27a2, Slc2a2, Slc34a1, Slc39a5, Slc3a1, Slc44a4, Slc47a1, Slc5a1, Slc5a12, Slc5a2, Slc5a8, Slc67a1, Slc6a18, Slc6a19, Slc7a13, Slc7a7, Slc7a9, Smtnl2, Sord, Sostdc1, Spink1, Spint1, Spp2, Sprr1a,
St6galnac2, Sult1c2, Tacstd2, Tbc1d8b, Tcf21, Tcn2, Tgm2, Thnsl2, Tinag, Tk1, Tmem106a, Tmem116, Tmem174, Tmem72, Tmigd1, Tmprss2, Tmt1b, Tnfaip8, Tpk1, Trpv4, Tspan8, Ttc36, Ugt3a1, Uhrf1, Umod,
Vdr, Vegfd, Veph1, Vil1, Vnn1, Wfdc2, Xpnpep2

Gene list: Spinal Muscular Atrophy C0026847 mouse GSE10599 sample 235
Study: GSE10599
